Organism: Homo sapiens
Source: Harmonizome dataset LINCS L1000 CMAP Signatures of Differentially Expressed Genes for Small Molecules
Set type: small molecule perturbation
Association: gene-small molecule associations by differential expression of gene following small molecule perturbation
Measurement: gene expression by L1000 assay

Increased expression (23):
COLEC12, MT1X, AKAP12, PDE8B, NPTX2, PLIN2, ASPN, CHI3L1, METRN, SLC6A8, TCF4, PSMD2, XIST, ZEB1, VSIG4, CD163, ZNF91, FHL1, CPA3, H2BC8, FCGBP, GAL, AUTS2

Decreased expression (37):
1060P11.3, BASP1, CALCA, CDH1, CHPT1, DCPH1, DYNLT3, EGR3, GSTP1, HDGFL3, HPRT1, LDLR, LYPLA1, MARCKS, MOAP1, NEFH, NR4A2, PBK, PCMT1, PEG10, POU4F1, PRPF4, RDH11, SC5D, SERINC5,
SGMS1, SLC19A2, SLC39A6, SLC75A1, SMS, SORL1, SQLE, TBC1D9, TOP2A, TSPYL5, XBP1, XPO7

Gene list: BRD-K08777248_-666_MCF7_24.0_h_10.0_um
